Organism: Homo sapiens
Source: Enrichr library LINCS L1000 Chem Pert
Set type: genes differentially expressed after treatment with a drug or compound
Resource: https://clue.io/

Up-regulated or higher (59):
INSIG1, HTR3A, CST8, SYNGR3, HDC, OGFOD1, ACHE, IPO9, CARD10, GABBR2, TM9SF3, COQ8A, CAPN1, EPAS1, PTMA, CEP104, CENPN, TICAM1, GUF1, CLCN7, STX1A, AKAP13, COL11A1, MBNL2, CNDP2,
ERGIC3, KIF13A, NPRL3, CIB2, TMCO1, ATP9B, AASS, AKAP17A, ADSS2, FOXD2, FOXG1, SGF29, IL13RA1, ANO10, EDA, CDHR1, MARS1, CD207, DNTTIP2, EPB41L1, RPIA, EFCAB11, FGFR2, AAK1, ATP6V1C1,
CTR9, PMS2P5, GRM4, CTTN, DMAC2, CHN2, FBXL8, CIRBP, H2BC8

Down-regulated or lower (44):
- ERBIN (erbb2 interacting protein)
- DTNB (dystrobrevin beta)
- GHRHR (growth hormone releasing hormone receptor)
- CAPG (capping actin protein, gelsolin like)
- PDIA6 (protein disulfide isomerase family A member 6)
- RNH1 (ribonuclease/angiogenin inhibitor 1)
- ANKRA2 (ankyrin repeat family A member 2)
- DNASE1L1 (deoxyribonuclease 1 like 1)
- HSPA13 (heat shock protein family A (Hsp70) member 13)
- PPP2R3C (protein phosphatase 2 regulatory subunit B''gamma)
- APBA1 (amyloid beta precursor protein binding family A member 1)
- CDH4 (cadherin 4)
- TCF12 (transcription factor 12)
- ERBB2 (erb-b2 receptor tyrosine kinase 2)
- APOA1 (apolipoprotein A1)
- ADAP1 (ArfGAP with dual PH domains 1)
- KCNK7 (potassium two pore domain channel subfamily K member 7)
- MPP3 (MAGUK p55 scaffold protein 3)
- PREPL (prolyl endopeptidase like)
- DECR2 (2,4-dienoyl-CoA reductase 2)
- AOX1 (aldehyde oxidase 1)
- ENDOU (endonuclease, poly(U) specific)
- RALGDS (ral guanine nucleotide dissociation stimulator)
- GAS2 (growth arrest specific 2)
- HTR5A (5-hydroxytryptamine receptor 5A)
- SHB (SH2 domain containing adaptor protein B)
- RPP38 (ribonuclease P/MRP subunit p38)
- TLR4 (toll like receptor 4)
- CLASP2 (cytoplasmic linker associated protein 2)
- CLEC11A (C-type lectin domain containing 11A)
- ARFGAP1 (ARF GTPase activating protein 1)
- HBS1L (HBS1 like translational GTPase)
- KRT8P12 (keratin 8 pseudogene 12)
- APRT (adenine phosphoribosyltransferase)
- LARP1 (La ribonucleoprotein 1, translational regulator)
- FRS2 (fibroblast growth factor receptor substrate 2)
- NAP1L1 (nucleosome assembly protein 1 like 1)
- SMYD3 (SET and MYND domain containing 3)
- IGFBP1 (insulin like growth factor binding protein 1)
- KCNJ1 (potassium inwardly rectifying channel subfamily J member 1)
- ELP4 (elongator acetyltransferase complex subunit 4)
- HNRNPH2 (heterogeneous nuclear ribonucleoprotein H2)
- ITGB4 (integrin subunit beta 4)
- HLA-DRA (major histocompatibility complex, class II, DR alpha)

Set: CPC012 HA1E 6H-mls-0091944.0001-10.0
